Set: CPC011 VCAP 24H-actarit-10.0
Species: Homo sapiens
Database: Enrichr library LINCS L1000 Chem Pert
Set type: genes differentially expressed after treatment with a drug or compound
Resource: https://clue.io/

Up-regulated or higher (18):
CTTN, PROS1, C1orf35, ITGB3, ZYX, ZNF91, ERVMER34-1, ZNF862, ZSCAN12, ZSCAN16, CROCC, ASGR2, ZNF79, VPS26C, ZZEF1, NT5DC2, DAXX, VIPAS39

Down-regulated or lower (23):
- CDKN2A (cyclin dependent kinase inhibitor 2A)
- OGFRL1 (opioid growth factor receptor like 1)
- RBKS (ribokinase)
- AKT1 (AKT serine/threonine kinase 1)
- CREB1 (cAMP responsive element binding protein 1)
- P2RY14 (purinergic receptor P2Y14)
- KRT31 (keratin 31)
- ATG4A (autophagy related 4A cysteine peptidase)
- P2RY2 (purinergic receptor P2Y2)
- NPR2 (natriuretic peptide receptor 2)
- IGHM (immunoglobulin heavy constant mu)
- ACADL (acyl-CoA dehydrogenase long chain)
- IFT122 (intraflagellar transport 122)
- ABR (ABR activator of RhoGEF and GTPase)
- CDKN2D (cyclin dependent kinase inhibitor 2D)
- IDH3A (isocitrate dehydrogenase (NAD(+)) 3 catalytic subunit alpha)
- NRTN (neurturin)
- LHCGR (luteinizing hormone/choriogonadotropin receptor)
- CCDC144A (coiled-coil domain containing 144A)
- RBCK1 (RANBP2-type and C3HC4-type zinc finger containing 1)
- GTF2E2 (general transcription factor IIE subunit 2)
- NRSN2 (neurensin 2)
- ALG6 (ALG6 alpha-1,3-glucosyltransferase)
